Bridges Polarity Spindle Orientation GSE115204 1
Mus musculus, Enrichr library RNAseq Automatic GEO Signatures Mouse

Study: GSE115204
Set type: genes differentially expressed between conditions of a GEO RNA-seq study

Up-regulated or higher (250):
2200002D01Rik AA986860 Adam8 Adcy8 Adgre1 Adgrg2 Adgrg5 Aebp1 AI607873 Aldh1a3 Als2cl Angpt4 Ano9 Anxa1 Anxa2 Anxa3 Apbb1ip Apobec3 Apod Apoe Apol9a Arhgap11a Arhgap30 Arhgap40 Arhgap45
Arhgdib B4galnt2 Bcl2a1b Bcl3 Btla C1qa C1qb C1qc C3 C3ar1 C4b C7 Calcb Ccdc80 Ccdc88b Ccl12 Ccl8 Ccr2 Ccr5 Cd19 Cd22 Cd44 Cd74 Cd79a Cfb
Chodl Clca3a1 Clca3b Clec10a Clec2e Clec4n Clu Cnbd2 Col17a1 Col6a5 Coro1a Cp Cpe Cpxm1 Csf1r Csf2rb2 Ctse Ctss Cx3cr1 Cxadr Cxcl13 Cxcl16 Cyba Cybb Cyth4
Ddx60 Dhx58 Dynlt1-ps1 Egr1 Lbp Enpp1 Entpd8 Evi2a F13a1 Fam111a Fbln1 Fcer1g Fcgr1 Fcgr2b Fcgr3 Fcgr4 Fcrl2 Fgd2 Fhl2 Fmnl1 Frzb Fxyd3 Gbp3 Gjb4 Gm12873
Gm15280 Gm17834 Gprc5a Gpx2 H2-Aa H2-Ab1 H2-DMa H2-DMb1 H2-DMb2 H2-Eb1 Hck Hcls1 Helz2 Hgfac Icam1 Ifi27 Ifi27l2a Ifitm3 Igfbp4 Igha Ighm Ighv1-55 Ighv2-2 Ighv9-3 Igkc
Igkv1-135 Iglc1 Iglc2 Iglv1 Il1b Il33 Il4ra Inpp5d Irf4 Irf5 Irf7 Irgm1 Isg15 Itgam Itgb2 Itgb7 Krt14 Krt15 Krt17 Krt4 Krt6a Krt7 Laptm5 Lfng Lgals3
Lgals3bp Lgals7 Lgmn Lrg1 Lrrc25 Lum Ly6a Ly6c1 Ly6d Ly6e Ly86 Lyz2 Mcm6 Mgl2 Mgp Mki67 Mpeg1 Mrc1 Ms4a6c Ms4a6d Msln Myo1f Myo1g Mzb1 Ncf1
Nckap1l Nfkbie Arc Noxa1 Oas1a Oas2 Oas3 Oasl2 Olfml3 Osmr Padi4 Parp14 Pcdh9 Pcolce Penk Phf11d Pirb Plbd1 Pld4 Plek Prex1 Prr9 Psg27 Ptprc Rac2
Rasgrp4 Rigi Rtp4 S100a11 S100a14 Scara3 Sdc1 Sdcbp2 Sectm1b Selplg Sla Serpina3n Serping1 Sfrp1 Sfrp4 Spp1 Slc25a24 Slc40a1 Slfn8 Sned1 Socs3 Spi1 Sprr1a Sprr2a2 Steap4
Sting1 Stra6 Syk Tacstd2 Thbs1 Themis2 Timp1 Tlr1 Tmem176a Tpm4 Trf Tyrobp Ubd Ugt2b34 Ugt2b35 Unc13d Usp18 Usp35 Vill Vtcn1 Wdfy4 Wfdc17 Wfdc18 Xaf1 Zbp1

Down-regulated or lower (250):
1700003E16Rik, 1810010H24Rik, 5033404E19Rik, 9530002B09Rik, Aass, Abcc4, Abhd3, Acot1, Acrbp, Acsl3, Adhfe1, Adi1, Adk, Aga, Aimp1, Aktip, Aldh1l1, Aldh5a1, Angel1, Ankrd40, Arg2, Asnsd1, Asrgl1, Atp12a, Atp6v0e2,
AY761184, Azgp1, Bambi, BB114814, Bckdha, Bckdk, Bex2, Bex4, Blzf1, Bnip3, Bsdc1, Ca2, Cab39l, Camk2b, Cbr1, Ccdc126, Ccdc28a, Ccdc90b, Cd164l2, Cela1, Cgrrf1, Chid1, Chn2, Chrm1, Cln8,
Cmtm8, Cnih1, Cnpy2, Cntnap2, Commd1, Copz2, Coq8a, Crbn, Ctnnal1, Ctsf, D630023F18Rik, Dcxr, Defa-ps11, Defb10, Dexi, Dtwd1, Dync1i1, Eci1, Edem2, Egf, Eif4ebp1, Entrep2, Epn3, Erich3, Exosc5,
F8a, Fam222a, Fam76a, Fam89b, Fbxo31, Fcgbp, Fgl1, Flvcr2, G6pc2, Gabarapl2, Gata2, Gdf15, Ghr, Ginm1, Gjb1, Glb1l3, Gm12895, Gm12896, GM15662, Gm29013, Gm5924, Gnmt, Gpld1, Gpn2, Gpr37l1,
Gpr83, Grhl1, Grip2, Gucy2g, H2-Q10, H2ac18, H2ac19, H2aj, H2az2, Hacd2, Hacl1, Hdac11, Hivep3, Hoxb9, Hscb, Iftap, Igfbp2, Il17d, Il1r2, Inafm1, Ino80b, Ipmk, Irf2, Isca2, Itfg2,
Jund, Klf16, Lars2, Ldlrad3, Lsm7, Macrod1, Magix, Map3k10, Mcoln2, Mcrip1, Med30, Mettl18, Mmgt2, Mpped2, Mpst, Mrpl11, Mrpl9, Mzt1, Ndufb5, Nfkbil1, Nol10, Nop53, Nrap, Nrtn, Olfm4,
Or6s1, Ormdl3, Pabpc4, Paip2b, Pbsn, Pdcd4, Pde9a, Pdzk1ip1, Pex39, Pgrmc2, Phf19, Phf7, Phkb, Pik3c2g, Pim3, Plet1, Pnpla2, Pou2f3, Prcc, Qpctl, Rab9b, Rabac1, Retsat, Rhox4b, Rnf130,
Rora, RP23-402O17.1, Rpl28-ps1, Rps27rt, Rtn2, Rwdd2b, Rxrg, Saraf, Sbpl, Scand1, Sccpdh, Scgb2b15, Scgb2b17, Scgb2b27, Scgb2b7, Scpep1, Selenbp1, Serinc4, Sft2d1, Sgpp1, Sh2d4a, Sh3yl1, Slc15a2, Slc22a29, Slc25a28,
Slc2a8, Slc52a3, Slc9a2, Slc9a9, Smg9, Smgc, Smim19, Smpdl3a, Sms, Snhg11, Snorc, Snrpn, Spdef, Speer4c1, Stpg1, Svip, Sys1, Tacr3, Tcta, Tex30, Tfap2a, Tgfb2, Thap11, Timm17b, Tlnrd1,
Tm9sf3, Tmem106c, Tmem183a, Tmem218, Tmem238, Tmem42, Tmod4, Tmt1a, Tpd52l1, Trim62, Trnp1, Trpv6, Tspan12, Ttc38, Ttc7b, Ubb-ps, Upk1a, Utp14b, Vmn2r-ps54, Wfdc3, Yeats4, Yipf4, Zfp354b, Zfp667, Zfp703
